# prasterone-5019

Organism: Homo sapiens
Source: Harmonizome dataset CMAP Signatures of Differentially Expressed Genes for Small Molecules
Set type: small molecule perturbation
Association: gene-small molecule associations by differential expression of gene following small molecule perturbation
Measurement: gene expression by microarray

Increased expression (100):
DDIT4 TLR2 NR5A2 TFAP2B KMT2A IFIT5 SPARCL1 IL27RA NUPR1 HERC5 PVR IFIH1 CLTA FBXO40 SLC6A6 DUSP1 SETBP1 TNFRSF10B VEGFA WDR62 IRF1 MAFF WSCD1 BHLHE40 PTPN21
OAS3 GBP1 KMO DDX60 HMGCS1 OAS2 FAM30A ARHGEF17 EGR3 NPM3 SOX9 PAX2 OAS1 ARTN KCNAB1 AGT CCL5 FSCN1 FLOT1 IL6ST SAG MIIP HNRNPDL RARA TRMT9B
TRIM29 IFIT2 IFI6 MYL4 SPINK4 CHST3 IRF9 EHD2 GLYR1 CHAC1 TLR5 TNFAIP3 ATF3 DICER1 CTSE ACAA2 INHBE MFAP2 STAT1 PMAIP1 CXCL10 ECE1 CASP2 UNC119 IFITM1
ACVR1B FOXG1 AFF1 AIM2 ISG20 PIP5K1A ITPR2 KCNK5 IFIT3 ISG15 WDR33 SLC45A2 BIRC3 XYLB SVEP1 FBXW4P1 PLAT CRKL SMOX RIGI CXCL11 HYAL3 OASL IFIT1 FUT2

Decreased expression (97):
A1CF ALDH1A3 ANKRD40 ARHGEF10L ASAP1-IT1 ATAD5 C21orf91 C8ORF60 CATSPERZ CDK5RAP2 CMKLR2 CPEB3 CXADR CYP1A1 DNAJC28 DRC4 EFNA3 ELMO3 ENO2 EPHA4 FAM50B FRAT1 GAA GATB GBF1
GMEB1 GUSBP3 HOXC10 HPS4 HS3ST3A1 HSD17B11 IFNAR1 IFT140 IGSF1 INO80D ITGA3 KIAA0319L LRFN3 LRP3 MANBA MAP3K14 MATK MED15 MKNK2 MON1B MRM1 N4BP3 NDE1 NECTIN3 NME5
NUDT18 OPA3 PCDHB3 PCOTH PDK1 PGS1 PIK3C2B PIM1 PITX2 PLA2G12A PLXNA3 PMP22 PTPRU RAB11FIP5 RASAL1 RGS2 RHBDF2 RIPK4 RNF2 RPH3AL SCMH1 SCN1B SEC61A2 SIX1 SLC16A10
SLC25A23 SLC27A6 SLC35C1 SLN SMCO4 SNIP1 STAG3L4 SYCP2 TCHH TPCN1 TUBA4B UNC13B VWA1 WDR91 ZMYM1 ZNF226 ZNF227 ZNF329 ZNF35 ZNF551 ZNF804A ZW10
